Gene list: Idarubicin (hydrochloride)_COLO 205
Species: Homo sapiens
Database: Harmonizome dataset Tahoe Therapeutics Tahoe 100M Perturbation Atlas
Description: Idarubicin (hydrochloride) perturbation in COLO 205 cell line (Tahoe Therapeutics)
Set type: drug perturbation
Association: gene-drug perturbation associations by differential expression of gene following drug perturbation
Measurement: gene expression by RNA-seq

Increased expression (100):
LMO7 LCN2 MACC1 C6orf132 FTH1 EGR1 EZR TJP1 MYO1E MX2 CTNNB1 STS AKAP13 AREG TXNRD1 FOS TMC5 SPTBN1 MUC13 MLPH HSP90AA1 ANXA2 BCL2L1 SRRM2 YBX3
CYSTM1 PPP1R15A SEPTIN9 CXCL8 PRRC2C ETV6 B4GALT5 SYNE2 TNFAIP3 DIAPH1 RND3 EFNB2 TRERF1 HSP90AB1 PLAUR VMP1 ITGA6 RPS6 IMMP2L DSPP EIF3A CCNL1 MAP4K4 RHPN2 EXT1
BCLAF1 SDC4 RPS2 SLC12A2 JUN IL6ST ITGA2 FHL2 ELF3 IFNGR1 TPM3 PHF3 SLK NCOR2 MYO5B EPB41L1 ZNF292 LIPH TNFRSF21 LOC102724023 BAIAP2L1 CTNND1 APOL1 NFKBIZ NAMPT
GPRC5A MAP3K5 YWHAZ FAT1 PDZD8 STAT3 RDH10 LPP SMAD3 ST14 SIPA1L2 JMJD1C PITPNC1 KYNU SERPINB1 HKDC1 DIP2B LAMB3 CATSPERB OAS3 RNF24 FOSB FZR1 MPRIP RPS12

Decreased expression (100):
INTS6, HSP90B1, EPSTI1, SCD, RNF213, LYZ, RHOBTB3, MBNL2, CHST11, HCN1, PERP, FNDC3A, SNTB1, TXNIP, SERINC5, TSC22D1, HDAC4, PRELID2, NDRG1, HSPA5, HLA-B, CANX, ZBTB20, BTBD9, VCL,
HLA-C, PAN3, ZMYM2, POLR2A, ANKRD10, PDE4D, ANKHD1, TPT1, TOP2A, CPEB4, FNIP1, AHI1, NPSR1, RUNX1, UBR5, PCK1, SREBF2, ZMYND8, P4HB, ALG11, GFPT1, NCKAP5, SPDYA, ZKSCAN1, H1-0,
TFRC, TNS4, HDLBP, TBPL1, DIAPH3, RAD51B, LNX2, HNRNPA2B1, AEBP2, CEMIP2, CDK6, SEL1L, RNF43, PARP14, NPAS2, XAF1, PTMA, CENPF, DDX17, AGAP1, WSB1, LDHA, SLC9A1, VDAC1, PATJ,
OGA, TMEM62, ESRP1, PKM, PRKCA, IFI27, HLA-E, ANKRD17, EGLN3, SPRED1, PLSCR2, ENO1, DDX60L, MARCHF6, AP3B1, CD46, DDX60, HBS1L, AHNAK, APLP2, HNRNPH1, SMC4, COPB2, KDM3B, ATXN1
